Organism: Homo sapiens
Source: Harmonizome dataset LINCS L1000 CMAP CRISPR Knockout Consensus Signatures
Set type: gene perturbation
Association: gene-gene associations by differential expression of gene A following perturbation of gene B
Measurement: gene expression by L1000 assay

Increased expression (250):
PTK2, AKR7A2, CPVL, KIF20A, SORL1, ADI1, NUSAP1, CXCL9, SERPINF1, MS4A6A, FASN, HMGB2, RAD23B, ECI2, CENPU, NMU, TFF3, CST3, SYNGR3, TMX1, DEGS1, DLGAP5, PBK, PHTF2, ATP8A1,
ABCC4, AKR7A3, HMMR, MAD2L1, CDKN3, DHFR, GZMK, RPS4Y1, UBE2S, RPA3, BIRC5, FGL2, CTSC, TMT1A, CCNA2, KANK2, POLE2, H2AX, HSDL2, CCL19, TRMT5, RACGAP1, TOB1, SEC23A, ZBTB18,
DCXR, TMEM14B, PRIM1, MPHOSPH9, DCK, PLS3, PTTG1, NHS, BCHE, CXCL12, GINS1, LYZ, CEBPA, SCD, FAM216A, CHN2, CIT, LBR, CENPF, AURKA, FGFR3, HOXB6, RNASE6, CCNB2, ZCCHC24,
ID1, IARS2, PRDX4, IMPA2, SKP2, SMC1A, SMARCD2, TM9SF3, SPCS3, GNG10, DEK, HMGN2, POLG2, PSRC1, COMMD8, SLC2A4RG, CCNF, SLC37A4, CD2, TMEM106C, CD320, SUCLG2, KRT18, RNF138, RGS5,
PRF1, CDC20, TSNAX, FKBP10, PLN, PDIA3, HMGB3, NUCKS1, SPON2, COQ8A, LMNB1, ERLIN2, CD99, TOM1L1, TYMS, INSIG1, HADHA, RAB20, CD81, PRKAR1A, CRLF1, RMI1, CDC7, AKAP11, SUZ12,
PRPS2, UBL3, GZMA, RNF130, SRP9, DCP2, NEK2, TOP2A, TACC3, RRM2, PPA2, CDCA4, CDK1, NPTX2, LAPTM4B, CD302, KCNE4, HLTF, FBXO5, NEK7, ELOVL6, STMN1, NRGN, PLK1, PPP1R2,
APOBEC3B, MCM6, STK17A, RFC5, OIP5, PRDX2, NKG7, CCNE2, CCR5, ANP32E, B3GNT1, GRB14, SSX2IP, USP1, NDRG3, TMX4, CLEC11A, DNAJC12, HNRNPA3, TBC1D4, OTULINL, SELENOP, KCNJ8, APMAP, EXOSC4,
CCDC47, SPTSSA, MICU2, CHKB, MBL2, DEPDC1, PLAT, AKAP7, AGPAT5, PNMA1, COPS4, NEIL3, FOXF1, IMPDH2, RNASEH2A, HELLS, BANK1, GEMIN2, GINS2, MYCL, SIDT2, TMED7, PRKACB, RLIG1, P2RY14,
MAGED1, ATP13A3, MXRA7, SNX10, HAT1, CBX3, ITGB3BP, MCM2, EXPH5, DSE, CDT1, BNIP3L, NINJ2, AMD1, ASPM, TMED2, C7, IGFLR1, GPRC5C, COPS7A, GSTA4, LAMP5, CADM1, IL2RB, ATF1,
TBL1X, FCER1A, SLBP, NCAPG, ANXA6, ASF1A, TMEM106B, PAK1, APPL1, SPC25, NR2F2, ZNF239, OCRL, OSBPL8, TMEM38B, PLA2G12A, RFC2, KLHL23, GPR171, SLC3A1, PTGER3, GTSE1, WWTR1, ERI2, SAP30

Decreased expression (248):
GAPDH, ADM, KRT14, HSPA1A, ANXA1, S100A8, GLOD4, S100A9, KRT15, SLPI, EMP1, GABRP, KRT23, KLK10, ASS1, CASP10, EIF5A, FABP4, MMP7, MVP, KRT17, CEACAM1, TM4SF1, TRIM29, MT1X,
STC2, SERPINB5, FNDC3B, GCNT3, CSTA, USP7, AQP3, IL1RN, H2BC5, PELI1, CEACAM6, ABLIM1, CYBA, IFI27, CXCL5, PITX3, IER5, CXCL8, IFIT3, CRYAB, ISG20, NFKBIE, RRAGD, MX1, GPNMB,
SLC2A6, H2AC6, LCN2, DNMT3A, KRT7, OXTR, TNFAIP2, DUSP5, KYNU, SPRR3, AKR1B10, SPRR1B, SCGB2A2, CCL20, TNFSF10, RGCC, CTSD, CLTB, PERP, DDX21, CRISP3, ACKR3, KRT5, TPD52, DNAJB1,
SIRPA, RALB, SCPEP1, MT1G, CRABP2, PI3, VPS37B, ZIC1, BHLHE41, FGB, CEACAM7, AKR1C2, MT1HL1, PDE4B, HSPH1, IFI6, KRT13, GJA1, TICAM1, KRT6A, LAMB3, SERPINB2, NTRK2, MT1E, CDKN1A,
EIF6, EGR1, RELB, ETHE1, CHST15, CLIC5, ANXA2P2, KRT16, CTSS, PPL, SCGB1D2, MT1H, SCEL, ZC3H12A, ATF4, ATP6V0E1, S100A12, SLC6A14, SCD5, RAB11FIP1, KDM5A, MAFF, S100A7, CNOT4, EYA2,
BTG3, CRYBG1, TPD52L1, RRAGC, LAMC2, POU2AF1, KLK11, PRTN3, SWAP70, PDZK1IP1, APOD, RHCG, PIM1, AKR1C1, CAV1, SAT1, H1-2, PIP, MME, TSPO, FADS3, TNFAIP6, ECM1, MT1F, TP53I3,
CLCA4, KRT81, CHI3L1, GPRC5A, FXYD5, PPP1R15A, CHAC1, TIPARP, EPS8L2, BTG1, UGT2B28, CDA, INAVA, AKR1C3, CYP1B1, SLC16A1, EIF2S3, SORBS2, DHRS9, MGLL, PRAME, ZDHHC6, CSTB, KLK13, IFIH1,
MBD2, AOC1, PLIN2, LYPD3, PMAIP1, DEPP1, ABCG2, RABEP2, RND3, SNAP25, MFAP5, KRT6B, SLC2A5, HMOX1, CX3CL1, DOCK9, UBE2G1, MT1M, AZU1, SAMD9, MZB1, ZFP36L2, UBE2L6, IL1B, MARCKS,
MYBPC1, TRAF3IP2, CLDN10, DNAJA1, IFNGR1, BID, FN1, CD38, TNF, CRNN, ARHGEF12, VTCN1, SPRR1A, LITAF, MIA, DCX, HSD17B2, EPS8L1, TMEM45A, IFIT1, KLHL24, CLDN8, SCGB2A1, TRIM16, GRN,
CYP4B1, HTRA1, RIPK2, PARP6, VNN1, RBM34, MAFB, CXCL3, KLF5, GSN, BACH2, GADD45A, ATP6V1F, INHBB, CA12, FABP7, CFD, BCL3, PTK2B, AFTPH, BRINP1, OPTN, ELANE

Gene list: STAT4
signal transducer and activator of transcription 4. The protein encoded by this gene is a member of the STAT family of transcription factors. In response to cytokines and growth factors, STAT family members are phosphorylated by the receptor associated kinases, and then form homo- or heterodimers that translocate to the cell nucleus where they act as transcription activators. This protein is essential for mediating responses to IL12 in lymphocytes, and regulating the differentiation of T helper cells. Mutations in this gene may be associated with systemic lupus erythematosus and rheumatoid arthritis. Alternate splicing results in multiple transcript variants that encode the same protein. [provided by RefSeq, Aug 2011] (NCBI Entrez Gene Database, 6775)
Link: https://ncbi.nlm.nih.gov/gene/6775
